Organism: Homo sapiens
Source: Enrichr library RNAseq Automatic GEO Signatures Human
Set type: genes differentially expressed between conditions of a GEO RNA-seq study

Up-regulated or higher (250):
BMAL1, ROBO2, SNAP25, LHFPL1, OAS2, LPIN1, ZCCHC14, CNTN1, ZNF280D, ACCSL, PLCL1, MMP8, GPAT4, FAXC, PLEKHH2, AUH, SESN1, STX16, ITGA9, RBKS, PCCA, B4GALT5, ZSWIM5, CTSZ, MRFAP1L1,
MAP7, MYO16, AVEN, SUCLA2, RAB28, ABLIM1, DNM3, RCAN1, NSMAF, SLC16A10, LMLN, SMIM14, LCP1, CPPED1, SAT1, TMEM242, NPAP1P7, PIK3AP1, TNFSF4, ATL1, FNIP2, ASRGL1, CTSL, USP40, PAPSS1,
SLC7A7, CADM1, CLCN4, USP41P, NNT, FAT4, LPIN2, PRLR, SOX5, SAMD13, GPAM, SLC25A4, CHRNA6, RAPGEF5, GADD45A, LDB2, HMGB1, SGCD, VTI1A, SYK, DGKI, CCND1, GUCY1A2, HOXA10, ANKRD46,
SPTA1, CTBP2, TTC23L, HMGCS1, EIF1AY, SARNP, TKTL1, ABTB2, TP53TG3, HEXIM1, NBEA, CDK2AP1, HTR2C, AMHR2, RABGAP1, BTK, TMSB4X, ERVFRD-1, PYROXD2, HRK, QDPR, SLC12A1, ZAP70, RAPGEF4, C11orf96,
C4orf33, GPBP1, BATF, ST13, ADARB1, ALDH1A1, WIPF1, PIP4P2, CEACAM1, NCALD, TWIST1, SRD5A1, WTAP, ASB4, PTH2R, TTC8, CSF2RA, LAMA3, FOXP1, ANKRD6, ITGAE, CREM, AFF3, RNF130, DNASE2B,
H2BC21, DIP2C, ADAMTS17, KDM1A, CALU, ATP8A2, SNHG33, GPRC5B, OMG, NAP1L4, CCL18, ISM1, PAPPA2, HSD17B11, CST2, ARHGEF9, LSAMP, GAL3ST4, PIWIL2, MAPK10, ELFN2, RPL32P29, RGL1, PDGFRL, GRB10,
ZNF433, CTSK, HACD1, XXYAC-YM21GA2.1, ZNF610, CTLA4, DAZ1, EVA1A, ZNF697, LPCAT1, FST, NPC1, GPHRB, DUSP3, TMEM132B, EPB41L5, ARHGAP26, NOX4, ASB9, IFNGR1, NDST4, SESTD1, WASHC3, TXLNB, RIT1,
ITGA10, SUMO3, TMX4, FHIP1A, CKMT1A, ARHGEF10, PPARGC1A, RRAGB, ZHX1, TOX, PDZK1P1, FOXP2, PTPRR, PPY, POPDC2, PDXDC1, DACH1, PLP1, DOCK9, NEK9, PDPK1, CCDC160, ITGAM, HSF2, RWDD1,
MAF, C1orf198, OXNAD1, ATRNL1, KDR, ANKUB1, PDZK1, MOB3B, DIO2, VAV3, SPTLC2, TGFB2, CCDC146, CRB1, DDR2, CCN3, FBXO9, SORT1, GNS, MAMDC2, PHEX, MPC2, ELAPOR2, SNX13, KIT,
RNF144A, PPM1H, DNER, TCF12, CHRM3, MR1, KRABD5, PPARA, PHLDB2, ST3GAL5, GSTA3, RBM20, MBP, SLC31A1, SMNDC1, VGLL4, SUPT3H, CCDC50, SMARCA1, C17orf67, BDH2, SCML1, IRF4, RP11-705C15.2, DSP

Down-regulated or lower (250):
ABHD15, AC007040.11, AC009237.8, AC026248.1, ACOT13, ACTN2, ACTR5, ADAMTS1, ADAMTSL5, AHNAK, AJUBA, ALDH18A1, ALKBH2, AMER1, AMZ1, ANKRD33B, ANKS6, AP4B1, APOBEC3B, ARFGEF3, ARHGAP44, ARRB2, ASAP1, ASNS, ATG16L1,
B4GALNT1, BBOF1, BCL2L2, BFSP1, BLCAP, BOLA1, BTG2, BTN3A2, C22orf46P, CASC3, CBLN1, CCDC181, CDCA3, CDK6, CECR2, CEMIP, CENPBD2P, CEP85, CFAP96, CH17-472G23.2, CHEK2, CHST10, CHST6, CKAP4, CLDND1,
CLK2, CLP1, COA4, COIL, COL13A1, COL19A1, COQ8A, CPN1, CRY2, CT55, CTPS1, CUTC, CYB5D1, DDX31, DGKG, DHODH, DIXDC1, DNAAF3, DPAGT1, DUSP14, DUSP18, DUXAP9, DYNC1I1, ELOVL3, ELOVL7,
EMP1, ENDOD1, ENHO, ENTREP3, EXOSC2, F2RL1, FAM241B, FAM27B, FAM86C2P, FANCE, FBXO10, FDXACB1, FHL2, FTSJ3, FUBP1, FYCO1, GAPDHP62, GCNT3, GDPGP1, GEMIN8P4, GMEB1, GOLGA1, GRAMD1C, HEG1, HILPDA,
HLA-DMA, HOXA1, HPSE, HSPA6, HSPE1P10, HYAL3, ICAM1, IGDCC4, IGF2BP1, IKBKB, IL4R, ISG20L2, ITGA2, ITGA3, ITPRIPL2, JRK, JUN, KBTBD4, KCNH8, KCTD15, KIAA0319, KIF9, L3HYPDH, LBHD1, MAP1B,
MARF1, MED18, MERTK, METAP1, MINDY4, MRPL17, MTHFD1L, MYADM, NABP2, NECTIN1, NEIL2, NELFE, NMNAT2, NOL6, NOP2, NR2C2AP, NRL, NRROS, NUDT17, NXPE3, PA2G4, PACRGL, PCDHGA6, PCYT1A, PCYT1B,
PDLIM1, PEA15, PER2, PFAS, PHKA2, PIM2, PLAGL2, PLAT, PLEKHA1, PLEKHG4, PLPP5, PMP22, POLR1E, POLR3C, PPARGC1B, PPP1R11, PRDM4, PROCR, PSME3, PTPRH, RAB39B, RAD51D, RADIL, RAPGEFL1, RBM28,
RCL1, RGS16, RIMKLA, RLBP1, RNF207, RNF216P1, RP11-1074O12.1, RP11-20I23.3, RP11-403I13.4, RP11-544M22.13, RP11-822E23.6, RP5-850E9.3, RPE65, RPL23AP53, RSAD1, RSPH9, RUNX1, SAMD4A, SCAMP5, SCD5, SERPINB2, SGPL1, SH2B3, SLC25A19, SLC5A4,
SLC5A6, SLC68A1, SLC9B1, SMAD6, SMIM3, SNIP1, SNX11, SPAG8, SPEN, SPNS2, SPRYD4, SRF, SRXN1, STPG1, SWAP70, SYT11, SYTL3, TCP11L1, TDP1, TEAD4, TERT, TIMP1, TMC7, TMEM177, TMEM256-PLSCR3,
TNC, TNFSF9, TOE1, TRAPPC3, TRIM27, TRIM9, TRMT6, TRNAU1AP, TRNP1, TRPM1, TSR1, TTC21A, UBE2D4, UTP14A, WWC1, ZBTB9, ZFP37, ZNF333, ZNF343, ZNF589, ZNF691, ZNF70, ZNF883, ZNFX1, ZSCAN22

Gene set: Nurd Subunits Chd3 Chd4 GSE134849 1
Study: GSE134849
